# Cell-essential genes in EKVX

Organism: Homo sapiens
Source: BioGRID ORCS
Library: Avana (CRISPRn, knockout, Cas9)
Format: Pool, negative selection
Genes scored: 17670
Analysis: CERES
Hit criterion: Score.2 (FDR) < 0.05
Study: Meyers RM (2017), PMID 29083409

To identify gene hits at an FDR < 0.05, ORCS estimated FDRs for the CERES Avana dataset using customized gold-standard positive and negative sets of genes. The custom positive set included genes essential in at least 90% of cell lines in both the CERES Avana dataset (PMID:29083409) and the 10 lines included in Bertomeu et al. (PMID:29038160). The custom negative set included genes essential in zero cell lines from one of the two datasets and in <=10% of the other dataset.

Hits (2223):
RAN, POLR2L, PSMA6, PSMB3, PSMD7, BUB3, SNRPD1, CDC123, RPL12, KIF11, TXNL4A, UTP4, SS18L2, CHAF1B, RPL37, DYNLRB1, SARS1, MED30, LONP1, YRDC, KPNB1, GINS2, DPAGT1, FARSB, EIF2S1,
SNRNP200, ATP6V1B2, PSMA3, CDK7, MYC, DBR1, RPS20, RRM2, ATP6V0C, SF3A1, PSMD14, NCAPG, DONSON, EEF2, SNRPF, LRR1, RUVBL1, SPC24, TBC1D3C, VCP, RPL23, ATP6V1F, SRBD1, CDCA8, PCNA,
POLR1C, PAFAH1B1, PSMA1, MMS22L, FBL, AIRIM, LSM2, RNGTT, YARS2, HNRNPK, XAB2, YARS1, WEE1, DDX49, RPS11, SNRPD2, VPS25, CHEK1, RRM1, RPL10A, TAMM41, CHMP6, NEDD1, SMU1, RPL11,
COPB1, RPS6, WDR43, GINS1, CCT3, NUDT21, BRF2, POLR3H, PLK1, PPWD1, RNPC3, POLR3A, SBDS, CDK1, RFC3, RACK1, SFPQ, CDC45, ESPL1, RPS13, RPS9, TRMT112, COPG1, RPL8, NCBP2,
NUP43, ANAPC11, RPL24, SRSF7, PRPF19, MASTL, NIP7, PRELID1, TIMM10, SCAP, FAU, ETF1, POP5, INTS11, TXN, PSMB5, MED11, SNRNP25, DDB1, UTP15, RPL4, SRSF2, MAK16, SOD1, PFDN2,
COPS5, POLR2I, PUF60, ATP6V1A, UBL5, DHX37, SNRPB, RCC1, PRPF8, WDR82, ZMAT2, RPS29, RUVBL2, POLR2J, PSMB6, HNRNPH1, PDRG1, RPL18, RPL7, POLR2E, AARS1, COPB2, SNRPE, RPP21, LYRM4,
GUK1, CCT4, RPS15A, XRCC6, SMC2, PHF5A, PCBP2, WDR75, EXOSC8, PDCD2, SF1, PRPF31, CENATAC, NCAPD3, BUB1B, SYS1, OSGEP, HAUS5, WDR18, THAP1, ZPR1, CDCA5, ATP6V1G1, POLR2B, ARL2,
BIRC5, NVL, RACGAP1, POLR3K, EIF3G, SF3B5, EIF4A1, CDC16, BUD31, SLC39A7, MVK, MTBP, DNAJC17, RPL27, CIAO3, CSNK2B, GPN2, SEC13, TRNT1, DAD1, SPOUT1, EIF3E, SAE1, MARS2, NFS1,
RPL35, RPLP0, POLR2A, ALG2, MCM5, PELP1, PMPCB, EIF3A, PSMA5, POLR2D, NUP93, NELFB, CPSF4, SNRPA1, SDE2, TOP2A, INTS9, SF3B4, RPS16, RPS3, HSPE1, MIS18A, SF3A2, TCP1, URB1,
RFC2, CPSF1, PAK1IP1, TAF6, CFAP298, RPL9, CDC27, CLTC, DDX41, DHX33, DYNC1I2, SNAPC1, DHX15, CDC20, VMA22, CDAN1, RPL32, U2AF2, PHB1, RABGGTA, PSMD3, PSMG4, ATP6V0B, BYSL, POLR1A,
LUC7L3, POLE, MED8, COPS6, GPN3, COPA, RPAIN, RPL19, PRC1, HNF1B, HYOU1, MAD2L2, ELOB, DHDDS, RSL24D1, ANAPC4, DUT, TUBB, SAP30BP, MTREX, DTYMK, ANKLE2, SUPT6H, AURKB, POLE2,
EIF1AD, CTCF, TMEM258, LETM1, PSMB4, SSU72, NACA, SF3B3, PSMA2, SNU13, NAA50, CDC23, RPA2, ATP2A2, GRB2, SEH1L, USP36, CCT2, IARS2, PSMD4, SRSF3, PWP2, ARMC7, GTF2E1, ZBTB11,
PPP2CA, RBM25, CARS1, DDX56, EMC3, ATP1A1, TIMELESS, RPLP2, PRPF38A, TTC27, RPL14, RBM22, KARS1, TARS1, EIF5, GEMIN5, ZNHIT2, RPS19, NIFK, ACTR2, NHLRC2, RAE1, TINF2, TONSL, RPS28,
WBP11, SBNO1, GPN1, TRIAP1, HAUS1, MCM7, GTF2A2, CDC7, HSPA9, SPC25, CDC5L, UBTF, ECT2, THOC7, NEDD8, HSPD1, PFDN1, TRAPPC3, IMP3, XPO1, POLR2C, GRPEL1, NOC3L, MDN1, TUBGCP2,
LTO1, TRAPPC1, SNW1, PABPN1, PTPN23, ANAPC2, NDC80, NUS1, CENPK, SNAPC5, INTS3, SUPT5H, ROMO1, PSMA7, PPP1R8, WDR55, UBR4, SAP18, ISY1, GINS3, WDR7, PTPMT1, EIF3I, RPS8, DDX47,
DDX54, IMP4, MTOR, SNRNP27, SNAPC2, EXOSC4, NUP133, TOMM22, NUP85, NSF, TBCB, NOP58, NARS1, HSPA5, WDR77, MARS1, SRFBP1, PRPF38B, PSMD6, RPL7A, PCBP1, NUTF2, SNRNP35, SMN2, NOL10,
MAT2A, DTL, SEC61A1, TRRAP, RPN2, EIF4A3, OIP5, ECD, UTP20, NOP9, TANGO6, RPA1, NMD3, TAF1C, RABGGTB, YJU2, RNPS1, U2AF1, PAXBP1, SRP14, RPS18, POLR3B, CNOT3, ALG11, RMP64,
PFDN6, WDR5, WDR74, TSR1, SMC4, RPL18A, ACTB, MICOS10, CIAO1, CRCP, ARIH1, WNK1, PSMC3, MED6, RPS27A, IARS1, VARS1, RAD21, MRPL10, CCNA2, USP5, NOP56, ISCU, KIF23, KANSL3,
PAM16, PSMC5, RPL3, CLP1, CAPZB, GARS1, BMS1, RPP40, HEATR1, RPS17, CKAP5, MRPS23, SNRNP70, DHX8, BRD4, SRSF11, TBC1D3H, ALG1, PRIM1, ACTL6A, XRN2, COG3, EIF3CL, PDCD11, ARCN1,
SLC7A6OS, KRR1, TTI1, BUD23, MCM2, CLNS1A, NUDC, MRPL33, PRMT5, PHB2, HINFP, TAF8, UBE2M, MRPL57, CENPN, RPL17, GTF3A, ERH, INCENP, POLD3, CENPW, PSMD1, EARS2, EIF3B, LSM8,
RRP12, SACM1L, IK, CHMP2A, EIF3D, RPL5, CRKL, NELFA, CWC22, INTS5, RPL31, NCBP1, SRP54, NCAPG2, UPF2, TGS1, CHAF1A, SLU7, FNTB, DDX55, PTDSS2, EMC7, PSMD13, PRMT1, ZNF830,
RPN1, YKT6, GINS4, LSM7, RPL37A, NOP16, NAPA, RBM14, ZMAT5, CSE1L, CHERP, SCD, DCTN5, HARS1, EIF2B2, NOL7, MCM4, RPAP1, POLR2K, TNPO3, WDHD1, MED26, FOXD4, GTPBP4, DYNC1H1,
COPE, URI1, DCTN6, RARS2, SNRPC, MRPL21, TUBG1, TBCC, AFG2B, SSRP1, RPS15, GGPS1, CDIPT, H3C15, SMARCB1, PMPCA, GTF2B, CNIH4, SNAPC3, RNMT, EIF3H, COPZ1, NOP14, ATP5ME, PLK4,
MED28, VHL, CDK9, SASS6, DDX24, CUL1, CHCHD4, NOB1, SRP72, RPS2, CCDC86, ST20-MTHFS, PGD, NPLOC4, SUPV3L1, INTS6, CYC1, RSL1D1, RPP30, COX7C, CHMP5, PCF11, RPS14, MED22, SMC3,
TOP3A, AHCTF1, NOL9, SCFD1, ATP5F1D, DDX42, RIOK1, GNL2, WDR12, THOC3, ORC6, EIF2B3, ILF3, MRPL15, HARS2, ZNHIT3, PRPF6, RBM39, EMC1, WARS1, MRPL4, XPO5, PSMB2, KRI1, HNRNPM,
TYMS, EIF4G1, RFT1, EXOSC6, PRELID3B, SHQ1, TBCA, MRPS11, TRAPPC4, CDT1, ADSL, RBBP6, PGS1, H2BC11, TBL3, GMPS, QARS1, CYCS, PSMD11, RPS23, NUF2, TUT1, MMS19, EIF3M, TOMM40,
PRPF40A, NOL6, ELL, NOC4L, UBA2, IPO11, EPRS1, FCF1, DDX11, RPS24, RPS3A, SMG1, ESF1, PPP1R11, DDOST, SF3A3, RPL15, PRPF4, PHAX, COPS3, SNRPG, TEX10, MED17, RPL38, RPL6,
MRTO4, DDX18, CDC6, PSMA4, BANF1, PPP1R10, RFC5, NCAPD2, NDOR1, RBBP5, PELO, PSMD2, MRPL39, INTS7, METTL3, FIP1L1, TRAPPC5, ACTR1A, EEF1A1, CIAO2B, SF3B2, LRPPRC, SNRPD3, VPS13D, EXOSC3,
RPL27A, SON, SGO1, CCT5, NCAPH2, PDS5A, WDR3, VMA12, CCNH, MIS18BP1, DARS1, PPP2R1A, UTP3, BOP1, NAA15, RBBP4, MCM3, ALG14, TARS2, HIRA, DNAJA3, SYF2, CMTR1, NDUFS5, COPS8,
PRORP, EIF6, METTL16, RPS12, RPS25, LSM3, PMF1, RPL13, AK6, RRN3, MRPL38, TELO2, CSTF1, RPA3, UTP23, NMT1, ZC3H8, SF3B1, EXOSC10, EFTUD2, GTF2H4, NUP88, KCMF1, RAD51D, DCTN3,
FDXR, PSMC2, RPL23A, NSA2, MTPAP, CDC37, PPA1, TERF1, RBM19, RAD9A, WDR24, INTS1, HAUS6, UBE2N, CEP192, TPR, GBF1, RBM8A, GTF3C6, TMA16, RPL36, SYMPK, SART3, POTEG, AURKA,
ELP1, MED4, SRSF1, ATP5F1E, TOPBP1, NOP2, RANGAP1, ELAC2, TLN1, TIMM13, PPP6C, TIMM44, TERF2, RPP14, TPX2, NLE1, MRPS34, TARDBP, SRRM1, EXOSC5, EXOSC2, NDUFAB1, VPS51, MRPL41, TRAIP,
ALDOA, NDUFA8, MED18, RBBP8, UBAP1, MCM6, TFRC, IPO7, DDX20, EIF3F, POLR2H, PSMC6, HMGCS1, CENPA, KIN, KAT8, TAF5, RBM17, MCM3AP, CPSF2, ATP6V1H, TUBGCP5, NUP62, UBE2I, ABCE1,
PI4KA, GTF2F2, BRIX1, ABCF1, POLR3F, GRWD1, POLR2G, CHD4, TTI2, MBTPS1, ACTR6, ZBTB35, DMAP1, COQ4, SEC16A, ANKRD20A2P, ATP5F1B, GEMIN6, AQP7, GNB1L, ELP6, LARS2, PRPF3, ISCA2, ATP6V1E1,
VMP1, BANP, AP2S1, ZNF207, BORA, SRSF10, DHPS, THOC5, NHP2, GLE1, CPSF6, DOLK, CLSPN, PPP1R15B, ERCC2, NUP98, PPAN, GGTLC2, PSMC1, EP400, POLA2, HNRNPC, NUP205, TICRR, MRPL49,
EIF5A, UFD1, UQCRC2, STX5, DCLRE1B, SART1, FARS2, AP2M1, CINP, VPS18, DCTN2, MIPEP, LSM4, CEBPZ, AFG2A, CTNNBL1, COX17, BRF1, POLD1, GNL3, EBNA1BP2, NDUFB4, CPSF3, AQR, EIF2B1,
SURF6, CCNK, VPS41, NUP214, CTDP1, FMC1-LUC7L2, PCID2, CSTF3, SNIP1, NXF1, DNAJC11, MRPS12, ATP5F1C, RPLP1, NOL8, USP8, MRPL16, TMED2, ELP5, FARSA, MED9, RTTN, NOP10, SNUPN, RPL26,
DNAAF10, RTCB, THOC1, PPP4C, TMED7, MFAP1, MRPS5, RAD17, HSPE1-MOB4, CUL2, NUP160, H2BC14, GTF2E2, KTI12, CACTIN, MRPS9, MRPS21, TAF7, TRAPPC11, CCAR1, MRPS14, RBM48, OST4, POLR1B, MNAT1,
RRS1, MRPL32, MRPL43, NAT10, ARGLU1, FXN, FAM86B1, SREBF1, USPL1, CDK6, RIOK2, NUP153, HAUS8, STIL, GFER, IMPDH2, PTCD3, CRNKL1, MPHOSPH10, MRPL14, ANAPC15, SUPT16H, CDC73, NAE1, GAPDH,
HSCB, WDR46, ELP3, ATP5MF, PES1, NRBP1, NRDE2, NDUFA11, U2SURP, PPP1R2, PSMG3, QRSL1, TOMM20, GTF2H1, TAF10, TRAPPC8, MRPL34, POLR3D, MRPS6, SRP19, MRPL20, HDAC3, TAF2, DHFR, TFIP11,
SNAPC4, RBM28, RBMXL1, XRCC3, DHX16, PSMD12, MRPL27, EIF2B5, SEC61G, TBCD, RPS5, LSM6, MRPL55, RPTOR, TUBGCP3, PFN1, TSEN2, DDX23, MRPS18B, PSMB7, PIK3C3, EEF2KMT, UQCRFS1, MRPS16, COASY,
NDUFS1, MFN2, MED1, NDUFB10, NAF1, AARS2, MRPL45, PYROXD1, UQCRH, TSG101, BUB1, PFDN5, UTP11, MRPL13, AFG3L2, CCT6A, CHMP7, FAM25G, LTV1, MRPL53, KRABD5, TPT1, CMPK1, DHX36, SMG6,
NRF1, HSD17B12, TFAM, GMPPB, RPSA, BCLAF1, METTL14, PLA2G10, DDX59, ATR, VIRMA, UTP18, EIF4G2, PNPT1, MED20, MRPL18, FBXO5, TTC1, COPS4, VPS28, CCND1, PAF1, AKIRIN2, OSTC, MRPL50,
SEPHS2, ZCRB1, SPCS3, RPL34, IPO9, BUD13, GPS1, MRPL2, YJU2B, PITRM1, EIF2B4, ACTR10, POLR2F, GEMIN4, TSPYL5, DDX5, RPAP2, SDHD, H2BC4, RGPD6, LSG1, EIF4E, HNRNPU, TSEN34, MRPL17,
GTF2A1, YTHDC1, GFM1, EWSR1, KLF5, UPF1, STX18, PLRG1, ITGAV, SUGP1, UBA3, NDUFAF3, RPF1, NDUFA6, MRPS10, RPS7, WDR70, EEF1G, RCL1, RANBP2, LENG8, NOPCHAP1, ZNF559, NOM1, EXOSC7,
ZCCHC9, STRAP, SRP68, UBA52, MRPL23, SMG5, DICER1, ANAPC1, POLG2, COG4, MRPL12, CIAPIN1, AAMP, PPARGC1B, ZNF492, ATRIP, MED19, TUBB8, DDX39B, ZBTB17, INTS4, TUBGCP4, RCC1L, SNF8, SETD1A,
TSEN54, RRP15, GET3, DDX10, NUP107, HMGCR, SKA3, CEP43, DR1, CCT8, MRPS22, POLG, C19orf25, PREB, ABT1, SEM1, NPEPPS, MAD2L1, ACTR8, EXOSC9, SNRNP48, RMI1, CHCHD1, PABPC1, HAUS4,
POLRMT, NDUFB8, GOSR2, NDUFAF7, NUBP1, H2BC13, SF3B6, TAF1B, CCDC174, DIS3, H3C13, HECTD1, FERMT2, SGF29, PPRC1, TRMT5, NDUFS8, GTF2H2C, DPH3, VPS33A, HNRNPL, RARS1, NOL12, SARS2, TP53RK,
PARS2, MED21, THOC6, ARFRP1, ZNF574, MRPS7, HMGN2, RUMY2, POLR1E, NDUFAF8, NDUFB3, CDC40, HAUS3, DPM2, SMARCE1, GJA3, DNM2, HJURP, CDC42, NDUFB6, VARS2, RPAP3, NFYC, FAF2, CHORDC1,
ARPC4, GTF3C5, SRPRB, DDX46, UROD, PSTK, OR4F4, MRPS35, COA7, ATP6V1D, TIMM9, THG1L, POLR3E, METTL17, NUDT4, RPS27, ZNHIT6, CENPH, ILF2, RAD51, SPCS2, ICE1, MCMBP, CDK11A, SLC25A26,
RPL17-C18orf32, POLD2, UQCRC1, SNRNP40, OTOP1, PPP1R7, RRP1, MRPS27, MEPCE, CCDC59, HGS, ZFP69B, DNM1L, KDM2A, SELENOI, RFC4, BDP1, HSPA14, CENPE, SOD2, TSFM, ALYREF, DNAJC8, THAP11, POLR1F,
FOXRED1, BRCA1, MYBBP1A, TMX2, SRRM2, AHCY, PPIL4, JAZF1, NDUFB7, NOTCH2NLA, RBM42, ATP5F1A, MRPS31, SDAD1, SRP9, NUCLEOLIN, CDC26, BCS1L, IPO13, LARS1, DDX21, SLC35B1, SOCS3, MRPS24, PKM,
MED29, MIS12, PDAP1, PNN, PXN, RPS19BP1, COQ7, DOHH, NSUN4, YBX1, NUP54, TMED8, ATP5PB, DDX19A, DENR, SENP6, TEDC2, SUMO2, YEATS2, PET117, HYPK, GSPT1, NDUFAF1, OR7D4, BCAR1,
FEN1, SDHB, BARD1, COX5B, TWNK, 729574, TFB2M, INTS8, SPDL1, MRPS2, XRCC5, DDX27, MRPL35, PPP1R12A, H2BC6, POLR3C, BCAS2, GTF3C2, COX5A, H2AX, ANAPC5, ZNF407, RPF2, NSMCE1, UQCRQ,
ATP5PF, TTF2, SEC61B, ACLY, PWP1, MRPL3, MRPS25, CTDNEP1, UBR5, SRF, SRCAP, WDR73, ESS2, PSMB1, UQCRB, RNF20, KRTAP4-2, TTC4, SDHC, ELOA3BP, YEATS4, RPIA, GALP, LINC03124, GLRX5,
NDUFB9, NELFE, RBX1, UNC50, TUBGCP6, EPN3, FOSL2, SMNDC1, MED7, TTK, PTPN11, POLR1H, EMC2, SKIC8, SKP1, RNF168, MRPL24, PIK3R4, ARHGEF7, DSN1, NCAPH, UBE2D3, SLC7A5, SEC63, LRRC37A3,
EEF1B2, PCYT1A, RTF2, UBC, TXNL4B, MRPL28, ATP6V1C1, SLBP, ATF4, TIMM29, MICOS13, PNKP, DDX1, NOL11, SRRT, WTAP, CEP131, TMEM242, COP1, SFSWAP, RAB7A, TRUB2, MST1, DDX51, UBE2L3,
GOLGA6A, PPIA, NAA25, GET1, BRCA2, PMM2, PRKRIP1, ARF1, INTS2, RRP9, NCKAP1, NDUFC2, OR1J1, CENPC, FTSJ3, ZNF317, JMJD6, CNN2, RINT1, DPM1, EXOC1, EFL1, MRPL54, NOP53, CENPT,
GRSF1, ANAPC13, RAD51C, KANSL1, KANSL2, YME1L1, GTF3C1, ORC1, ZNF254, STAT5A, PPP2R3C, POP1, RPUSD4, GSTT2B, IFITM3, MVD, ZFP90, MTG2, TDP2, MRPS18A, REV3L, NPIPA1, KRTAP5-7, NAA20, H2AC20,
KLC2, PPIL2, RAC1, HSP90B1, MRM2, UBQLN4, CLUH, NDUFS2, PSMC4, YPEL5, MRPL46, MRPL40, RNF8, NBAS, PRRC2A, COX11, EMC4, AGAP6, EXOSC1, COG2, RTF1, DPY19L2, UTP6, AASDHPPT, TBCE,
TIMMDC1, SDC1, C9orf78, OR7A10, ZW10, CTR9, LIN9, RER1, EIF2S2, RPS21, GTF3C4, XRCC2, TRMT10C, UQCC1, NDUFV2, ITGB5, STRN, FLVCR1, ATP5MG, TIPIN, RBM4, NDUFAF4, COX10, ARPC3, NFYB,
RPE, MLST8, TAF12, TOP1, LSM11, DHX9, PABIR1, TADA3, INTS13, LIMS1, PDCD7, DNAJC9, RBAK-RBAKDN, SLC25A3, ASB4, GEMIN7, KLHDC8A, LCE1C, CDC50A, GTF2H2, VPS54, MYBL2, ATP5PO, ZNG1B, NDUFA2,
ORC5, ICE2, VRK1, RPL7L1, PMVK, H2AC4, UQCR10, HEMK2, NUP58, COPS2, PSME1, LARP1, POU5F1B, KAT5, MRPL9, MOG, CIT, TSC22D2, SPATA31A6, MIOS, RHOQ, NSMCE3, UXS1, TPP2, PGAM1,
RNF40, DRG1, CFD, ERAL1, TUBA1C, GEMIN2, DPM3, RPL41, SAP130, STT3B, ACIN1, NUMA1, HAMP, CYB5B, RTRAF, FAM32A, PPIH, AATF, COX6C, DCTN4, NBPF3, TBC1D3B, ZBTB7A, URB2, SMC5,
WDR25, EIF4B, DDN, CRLS1, VPS52, COQ5, MRPL47, SUCO, NOLC1, UTP25, INO80, MIMS1, CDK2, FGF10, PSMD8, MTRF1L, NSL1, PPIL1, CNOT1, RABIF, EXOC3, THAP12, KIF14, CAP1, ARPC2,
NME6, ELOC, ADAT2, ZNF676, CEP85, EIF3L, MRPL51, MANF, OLFML3, YAE1, MRGBP, IFITM2, ERCC3, ABHD11, MRPL37, PPIE, PRDM10, NUFIP1, SKP2, ZNG1C, TKT, PRODH, VPS37A, WARS2, UFM1,
COX4I1, TRIM49C, SAMM50, PYM1, PPP1CA, ZNF382, RPUSD3, ZFP36L1, VPS35, PDE4DIP, CHMP1A, DYNLL1, EGFR, NDUFA10, STARD7, ALG1L1P, TFDP1, NKAPD1, TICAM2, TIMM22, PPM1E, NUDCD3, RPP38, LSM10, PCYT2,
ZZZ3, INTS14, OR2T3, NDUFB2, H3-3A, EIF5B, COX19, CDRT15P3, CPAP, FRG2, MRPS28, E2F6, DAP3, NDUFS3, C19orf53, DCTN1, TUBA1B, AHCYL1, PDPK1, TPI1, ZSCAN20, TADA2A, SEPSECS, ZNF442, PTBP1,
ZNF692, PCNX3, NBEAL1, CWC27, NRBF2, INS, FNBP4, GTF3C3, MTCH2, TAF5L, YPEL1, COX15, FNTA, SPTSSA, C1QTNF4, GTF2H3, OGDH, PDCL, E4F1, SRPRA, OPA1, MRPL19, DNMT1, MIGA2, USF2,
NFYA, CHTF8, TIMM23, GPX4, ST20, LSM12, MZT1, PC, ORC3, DND1, NASP, OR11H1, ATXN7L3, BPTF, CSDE1, WSCD2, OR5K2, PDCD5, ARF4, METAP2, ANLN, CARS2, FASTKD5, GFM2, PDCD6IP,
AP1G1, ZC3H11A, COQ2, H2AZ1, DNTTIP2, ELMO2, MYO1H, POP7, RCOR1, ESCO2, MEAF6, NUBP2, CCNB1, AGAP5, DIMT1, CUL3, FAM133B, RBM33, SLC35A1, RAB10, ILK, UBE2H, PSMG1, CFAP20, FPGS,
HMGA1, SRRD, RPL29, PDE12, EXOC4, SSBP1, ABCG1, SMC6, MRPS30, PTPA, C17orf58, FOXL2, EIF3J, INTS10, DIDO1, MYADM, RRP36, TRA2B, FABP5, NUP155, NDUFA9, SYT1, IFT70A, SKA1, MSTO1,
AURKAIP1, DNLZ, TOMM70, MED27, MRPL44, UNC45A, PPY, KRT17, TPM4, EPOP, TIMCC, GCN1, CFL1, ACO2, WASHC5, LURAP1L, ABHD17A, NUP35, NPAT, COA3, NDC1, CEP152, MAX, PPAT, MOCS3,
TUBB3, TEFM, WDR33, TEDC1, GFPT1, CDK12, LSP1, KLHL11, RPL30, ZNF658, DMRTA2, EXOC5, BNIP1, COA6, GATB, DDX52, ZNF763, ARGFX, ORC4, ATP2B1, MPHOSPH6, SRSF6, CNEP1R1, BRAT1, RSRC2,
RMND1, URM1, MGAT1, TRPM7, LAMTOR4, GTPBP10, PPAN-P2RY11, WDR1, ALG6, CLPP, CLASRP, NUCB1, ACTR1B, LIG3, KLHL40, OR4S1, AKIRIN1, CRIPTO, BRPF1, MCL1, ANKRD11, TNNT2, RAD52, KRT10, TMEM41B,
UBA5, CDCA3, CS, TAF3, ALG12, MPI, TOE1, PTK2, CHMP4B, CHCHD3, ACD, C1QBP, DRD5, AP1M1, ZNG1E, COA5, STT3A, KXD1, UGP2, NPB, PRP4K, MTRNR2L8, HTRA2, CLK2, POGZ,
RPRD1B, LIN52, DPPA5, MTG1, TTF1, STRIP1, COX6B1, NDUFS7, MCAT, ZC3H18, TMSB10, CACNB3, PPIAL4G, PALB2, KMT2A, MAU2, TUBD1, EXOC7, TRIT1, UBAP2L, USP10, SARNP, SUGT1, EMC6, NOC2L,
HLA-C, PRAMEF17, SLC3A2, OR51E1, SLC9B1, ZNF74, ZNF253, SDHA, SMUG1, ATPAF1, MRPL30, RRP7A, SMARCA2, GOLGA8K, CD1D, H2BC10, MEN1, SIN3A, RPS10, BTF3L4, MCRS1, NOS1AP, ALG5, KDM8, CPOX,
FECH, CASC3, GADD45GIP1, TRMT6, FDPS, PTPN1, ZWINT, ETFB, LAMTOR2, EXOC8, DET1, IRS2, NR4A1, CAMLG, WDR36, ZFC3H1, DGCR6L, CBLL1, PPP1CB, IBA57, PEF1, PRPF18, TNPO1, PPFIA4, GAK,
KNL1, MRPL48, TACC3, DLG1, GDI2, ACTR3, CWC25, KCNC4, INTS15, KIF20A, ACAD9, H2BC18, TFB1M, ZNF217, MAD2L1BP, MARK2, KCNA10, NAA35, KCNC3, MTRNR2L1, TMEM184A, DHX30, ALG8, PSG8, SSB,
ITGB7, ARL4D, ARRB1, CHMP3, DEK, COG8, VPS29, PTCD1, KIAA1143, TOR2A, FDX2, LYRM2, HAX1, UBIAD1, UAP1, UQCC2, ANKRD49, FUBP1, CXXC1, CTPS1, KIF18A, SCO1, TXN2, SPRTN, KRTDAP,
EXOC2, HMGB1, DPY30, UBE2K, BET1, HOXD13, MAEA, H2AC13, SSR2, PLEKHN1, ANKRD36, TBP, NDUFC1, LAMTOR3, ZNF816-ZNF321P, RNASEK, CEP135, TMEM167A, ERBB2, RPL36AL, GPR61, SGPL1, UBXN4, MKNK1, OR4F21,
FOXD4L6, WDR26, PPTC7, CCP110, MRPS26, CORO7-PAM16, PSMG2, PTAR1, PPA2, PKMYT1, RC3H1, CRAMP1, OR10Z1, ANKRD54, ZNF284, LSM5, COMT, ASF1B, STON1-GTF2A1L, MSRB1, XYLT2, SEC62, PIGS, NOA1, CR1L,
NR2C2AP, DYNLT4, MRPL22, RANBP3, PRAMEF6, CBX1, CXCL14, ATPAF2, DPH6, ZC3H13, MTERF4, KIF18B, GABPA, GAB2, SKIC2, SSBP3, OR2T5, SPRING1, GAR1, ASH2L, XRN1, PDSS2, STIMATE-MUSTN1, RPL28, SDF2L1,
OSBP, PIGV, CTAGE9, ASF1A, GLMN, H2BC15, GMNN, PPP1R1A, HOXC10, ING3, GP1BB, TM7SF2, PDSS1, ATL2, OR6F1, ISG20L2, RBM15, NAGLU, NDUFA3, DHX38, C1orf74, GGNBP2, LTB4R2, HUS1, SNRPB2,
EPC1, BCCIP, MT2A, VKORC1L1, UBE2Z, WASHC3, PIGH, GSDMA, PISD, H2BC17, WBP1, RASD2, USH1G, GSDMD, PKN2, KMT2B, H2AC8, VPS8, CMKLR1, TRIP13, MTRFR, TEAD4, DNAJB1, DHFR2, GRAMD1A,
ADAT3, PAK2, BSND, MRPL1, IGSF3, BRD8, ATP6V0D1, RREB1, CYP2A13, WHAMM, RHEB, C1D, CCDC74B, POC1A, TPRKB, GON4L, KCNK4, DDX19B, RAC3, PARN, RNF181, OR1D2, CHCHD2, TMEM127, H2AC12,
GPR179, VPS16, RHPN1, JAK1, EPS8L3, LDLR, ZNF506, MIB1, TAF6L, ACACA, COMMD8, RICTOR, TGIF2-RAB5IF, PNISR, OR2T29, CCT7, SOAT1, TCOF1, PLEKHG3, MARCHF5, MATK, TCERG1, OR1E2, METTL1, DIPK1A,
ALX3, LGALS9B, DDA1, APC, RELA, TAF1D, PIGX, NDUFB5, RGP1, KCTD10, DGCR8, MED25, ZNHIT1, IDI2, TUBE1, CYB561, FOXD3, ACSL3, UQCC3, CARM1, VOPP1, BRMS1, H2AC14

Cells: EKVX (Non-Small Cell Lung Adenocarcinoma Cell Line)
Setup: Timecourse, 21 Days
Phenotype: cell proliferation
